Gene list: guanabenz-5703
Species: Homo sapiens
Database: Harmonizome dataset CMAP Signatures of Differentially Expressed Genes for Small Molecules
Set type: small molecule perturbation
Association: gene-small molecule associations by differential expression of gene following small molecule perturbation
Measurement: gene expression by microarray

Increased expression (99):
- ADAM2 (ADAM metallopeptidase domain 2)
- ADGRB1 (adhesion G protein-coupled receptor B1)
- APC2 (APC regulator of Wnt signaling pathway 2)
- AQP3 (aquaporin 3 (Gill blood group))
- ARHGEF38 (Rho guanine nucleotide exchange factor 38)
- ARVCF (ARVCF delta catenin family member)
- ASIC1 (acid sensing ion channel subunit 1)
- ATN1 (atrophin 1)
- ATXN2L (ataxin 2 like)
- BAZ2A (bromodomain adjacent to zinc finger domain 2A)
- C8A (complement C8 alpha chain)
- CA5B (carbonic anhydrase 5B)
- CACNG1 (calcium voltage-gated channel auxiliary subunit gamma 1)
- CC2D1A (coiled-coil and C2 domain containing 1A)
- CHRNA4 (cholinergic receptor nicotinic alpha 4 subunit)
- COPZ2 (coat protein complex I subunit zeta 2)
- CR1 (complement C3b/C4b receptor 1 (Knops blood group))
- CSHL1 (chorionic somatomammotropin hormone like 1)
- DAB2 (DAB adaptor protein 2)
- DDX28 (DEAD-box helicase 28)
- DLX4 (distal-less homeobox 4)
- DNAJC4 (DnaJ heat shock protein family (Hsp40) member C4)
- DOK1 (docking protein 1)
- DOK3 (docking protein 3)
- ECE1 (endothelin converting enzyme 1)
- ETV5 (ETS variant transcription factor 5)
- F13A1 (coagulation factor XIII A chain)
- FGD1 (FYVE, RhoGEF and PH domain containing 1)
- FHL1 (four and a half LIM domains 1)
- FHL5 (four and a half LIM domains 5)
- FN1 (fibronectin 1)
- FOXI1 (forkhead box I1)
- GABRB2 (gamma-aminobutyric acid type A receptor subunit beta2)
- GIT2 (GIT ArfGAP 2)
- GK (glycerol kinase)
- GNG3 (G protein subunit gamma 3)
- GNG4 (G protein subunit gamma 4)
- GPR22 (G protein-coupled receptor 22)
- GSN (gelsolin)
- HIPK3 (homeodomain interacting protein kinase 3)
- HLA-J (major histocompatibility complex, class I, J (pseudogene))
- IL1B (interleukin 1 beta)
- IL37 (interleukin 37)
- INPP5B (inositol polyphosphate-5-phosphatase B)
- INTS3 (integrator complex subunit 3)
- ITPR1 (inositol 1,4,5-trisphosphate receptor type 1)
- KANSL1L (KAT8 regulatory NSL complex subunit 1 like)
- KCNH2 (potassium voltage-gated channel subfamily H member 2)
- KLK8 (kallikrein related peptidase 8)
- KMO (kynurenine 3-monooxygenase)
- LAPTM5 (lysosomal protein transmembrane 5)
- LMO4 (LIM domain only 4)
- LPIN1 (lipin 1)
- MAGI2 (membrane associated guanylate kinase, WW and PDZ domain containing 2)
- MALL (mal, T cell differentiation protein like)
- MUSK (muscle associated receptor tyrosine kinase)
- NEK9 (NIMA related kinase 9)
- OAS2 (2'-5'-oligoadenylate synthetase 2)
- OR2B6 (olfactory receptor family 2 subfamily B member 6)
- PCDHA5 (protocadherin alpha 5)
- PCLO (piccolo presynaptic cytomatrix protein)
- PDCD6 (programmed cell death 6)
- PLAAT2 (phospholipase A and acyltransferase 2)
- PLEKHO2 (pleckstrin homology domain containing O2)
- PTPN11 (protein tyrosine phosphatase non-receptor type 11)
- PXN (paxillin)
- RAI2 (retinoic acid induced 2)
- RAPGEF1 (Rap guanine nucleotide exchange factor 1)
- RNASE2 (ribonuclease A family member 2)
- RPL10 (ribosomal protein L10)
- RTEL1 (regulator of telomere elongation helicase 1)
- S100A1 (S100 calcium binding protein A1)
- S100A7 (S100 calcium binding protein A7)
- S100A8 (S100 calcium binding protein A8)
- SAYSD1 (SAYSVFN motif domain containing 1)
- SFI1 (SFI1 centrin binding protein)
- SIGLEC8 (sialic acid binding Ig like lectin 8)
- SLC14A2 (solute carrier family 14 member 2)
- SLC16A4 (solute carrier family 16 member 4)
- SLC25A37 (solute carrier family 25 member 37)
- SLC7A2 (solute carrier family 7 member 2)
- SLCO4C1 (solute carrier organic anion transporter family member 4C1)
- SNHG14 (small nucleolar RNA host gene 14)
- SPAG6 (sperm associated antigen 6)
- SYCE1L (synaptonemal complex central element protein 1 like)
- TEF (TEF transcription factor, PAR bZIP family member)
- TLE2 (TLE family member 2, transcriptional corepressor)
- TMEM144 (transmembrane protein 144)
- TNFAIP3 (TNF alpha induced protein 3)
- TRA2A (transformer 2 alpha homolog)
- TRAPPC9 (trafficking protein particle complex subunit 9)
- TRPV4 (transient receptor potential cation channel subfamily V member 4)
- TSC22D2 (TSC22 domain family member 2)
- TSHR (thyroid stimulating hormone receptor)
- URB1 (URB1 ribosome biogenesis factor)
- VPS13A (vacuolar protein sorting 13 homolog A)
- ZIM2 (zinc finger imprinted 2)
- ZNF493 (zinc finger protein 493)
- ZNF821 (zinc finger protein 821)

Decreased expression (99):
- VPS50 (VPS50 subunit of EARP/GARPII complex)
- FBXL7 (F-box and leucine rich repeat protein 7)
- TNFRSF11A (TNF receptor superfamily member 11a)
- BMP15 (bone morphogenetic protein 15)
- MAP2 (microtubule associated protein 2)
- RAD54L2 (RAD54 like 2)
- TDRD12 (tudor domain containing 12)
- MUC2 (mucin 2, oligomeric mucus/gel-forming)
- PIGQ (phosphatidylinositol glycan anchor biosynthesis class Q)
- KLHL29 (kelch like family member 29)
- OR7E47P (olfactory receptor family 7 subfamily E member 47 pseudogene)
- TSPYL2 (TSPY like 2)
- STIM1 (stromal interaction molecule 1)
- NOCT (nocturnin)
- DIXDC1 (DIX domain containing 1)
- IFT54 (intraflagellar transport 54)
- XYLT2 (xylosyltransferase 2)
- IL2 (interleukin 2)
- CLIC2 (CLIC family member 2)
- MNX1 (motor neuron and pancreas homeobox 1)
- ELAVL3 (ELAV like RNA binding protein 3)
- MACF1 (microtubule actin crosslinking factor 1)
- ITGA5 (integrin subunit alpha 5)
- CRELD1 (CRELD disulfide isomerase 1)
- BMP4 (bone morphogenetic protein 4)
- VIM (vimentin)
- CEP170B (centrosomal protein 170B)
- USP20 (ubiquitin specific peptidase 20)
- UBTD1 (ubiquitin domain containing 1)
- AMH (anti-Mullerian hormone)
- PHC1 (polyhomeotic homolog 1)
- SLC9A8 (solute carrier family 9 member A8)
- HOXA4 (homeobox A4)
- GFPT2 (glutamine--fructose-6-phosphate transaminase 2)
- B3GNT4 (UDP-GlcNAc:betaGal beta-1,3-N-acetylglucosaminyltransferase 4)
- FZD9 (frizzled class receptor 9)
- PKD1L1-AS1 (PKD1L1 antisense RNA 1)
- CXCR2 (C-X-C motif chemokine receptor 2)
- HPS6 (HPS6 biogenesis of lysosomal organelles complex 2 subunit 3)
- KCNK10 (potassium two pore domain channel subfamily K member 10)
- ST3GAL5 (ST3 beta-galactoside alpha-2,3-sialyltransferase 5)
- BST2 (bone marrow stromal cell antigen 2)
- ZNF205 (zinc finger protein 205)
- CCDC87 (coiled-coil domain containing 87)
- PLD3 (phospholipase D family member 3)
- CSRP3 (cysteine and glycine rich protein 3)
- HERC6 (HECT and RLD domain containing E3 ubiquitin protein ligase family member 6)
- TSC22D4 (TSC22 domain family member 4)
- ZNF506 (zinc finger protein 506)
- H2AC15 (H2A clustered histone 15)
- ATAT1 (alpha tubulin acetyltransferase 1)
- DCUN1D2 (defective in cullin neddylation 1 domain containing 2)
- DRC9 (dynein regulatory complex subunit 9)
- PPP1R13L (protein phosphatase 1 regulatory subunit 13 like)
- GPR3 (G protein-coupled receptor 3)
- CHST2 (carbohydrate sulfotransferase 2)
- LAX1 (lymphocyte transmembrane adaptor 1)
- KLF7 (KLF transcription factor 7)
- MICAL1 (microtubule associated monooxygenase, calponin and LIM domain containing 1)
- ZNF423 (zinc finger protein 423)
- INO80D (INO80 complex subunit D)
- ZNF516 (zinc finger protein 516)
- POLM (DNA polymerase mu)
- LTBP2 (latent transforming growth factor beta binding protein 2)
- CD83 (CD83 molecule)
- MMRN2 (multimerin 2)
- PSG4 (pregnancy specific beta-1-glycoprotein 4)
- IL24 (interleukin 24)
- NPFFR1 (neuropeptide FF receptor 1)
- TGFBR3 (transforming growth factor beta receptor 3)
- TREM1 (triggering receptor expressed on myeloid cells 1)
- LOC202181
- NOS1AP (nitric oxide synthase 1 adaptor protein)
- JHY (junctional cadherin complex regulator)
- PTPN14 (protein tyrosine phosphatase non-receptor type 14)
- LTC4S (leukotriene C4 synthase)
- USP19 (ubiquitin specific peptidase 19)
- TBX19 (T-box transcription factor 19)
- TBR1 (T-box brain transcription factor 1)
- CLCA1 (chloride channel accessory 1)
- RLN1 (relaxin 1)
- HOXD11 (homeobox D11)
- VAX2 (ventral anterior homeobox 2)
- CCP110 (centriolar coiled-coil protein 110)
- JUNB (JunB proto-oncogene, AP-1 transcription factor subunit)
- ZNF350 (zinc finger protein 350)
- CASS4 (Cas scaffold protein family member 4)
- OTUB2 (OTU deubiquitinase, ubiquitin aldehyde binding 2)
- CLIP4 (CAP-Gly domain containing linker protein family member 4)
- H2BC4 (H2B clustered histone 4)
- TRPM4 (transient receptor potential cation channel subfamily M member 4)
- DNAJA4 (DnaJ heat shock protein family (Hsp40) member A4)
- SLC12A8 (solute carrier family 12 member 8)
- LRRC37A3 (leucine rich repeat containing 37 member A3)
- TRMT9B (tRNA methyltransferase 9B (putative))
- VEGFB (vascular endothelial growth factor B)
- DRD1 (dopamine receptor D1)
- PLEKHM2 (pleckstrin homology and RUN domain containing M2)
- KCTD7 (potassium channel tetramerization domain containing 7)
